NR1H2 knockdown 96h HCC515
Homo sapiens, Enrichr library L1000 Kinase and GPCR Perturbations

Set type: genes differentially expressed after knockdown, knockout, mutation or overexpression of the named gene
Resource: https://clue.io/

Up-regulated or higher (300):
ABCD2, ACAD10, ADAMTS20, ADCY10, ADISSP, ADRB2, AGBL3, AGFG2, AGO4, AGTR2, AMELX, ANKLE2, ANXA2P1, AP5Z1, ARFGAP2, ASIC3, ATPAF2, AVPR2, AXIN1, B3GALT5, B9D2, BAZ2B, BBS9, BMP3, BRWD1,
BSDC1, C14orf93, C3orf18, C5AR2, C9orf40, CALCR, CCDC144A, CCDC57, CCT8L2, CD36, CDC14B, CEACAM4, CEP131, CEP250, CFAP298, CFAP410, CFAP44, CLCA2, CLEC1A, CMKLR1, CNGB3, CNOT4, COX17, CPT2, CRTAP,
CRYBA1, CSNK1G1, CYB561D2, CYP2A7P1, DCAF8, DDAH1, DELEC1, DHX29, DHX38, DIAPH3, DNAJB12, DRD3, DSTNP2, E2F2, EDA, EDRF1, ELOA2, EMD, EML3, EPHB6, ERC2-IT1, ESPN, ESR2, EXOSC8, FAM3A,
FBXW10B, FCGR1A, FETUB, FGF6, FLJ11292, FLJ20712, FOXD2, FOXE3, FOXL1, FPGT, FRYL, FZD7, GABARAPL3, GCGR, GDF11, GLP1R, GNG7, GOLGA6A, GOLIM4, GPR137, GPR45, GPR85, GRIA4, GTPBP10, H2BC5,
HBBP1, HDAC6, HESX1, HFE, HLCS, HNF1A, HNRNPAB, HRH2, HRH3, HSPB1, HTR1D, HYDIN, ID2, IGF2BP2, IGLV6-57, IGSF9B, IKZF1, IL17A, IL5RA, IP6K1, ITSN1, JPH2, KCND2, KCNK13, KCNK7,
KIAA1654, KIF24, KIR2DL1, KLF8, KLHL18, KNL1, KRT35, KRTAP2-4, KRTAP4-7, KSR1, LAGE3, LAMB4, LDLRAD4, LILRB5, LIMD1, LINC00474, LOC100131510, LOC100505960, LOC257152, LOC647070, LYN, MAGED2, MAIP1, MAL, MALT1,
MAP3K13, MAPK4, MAPKAPK5, MAPRE3, MBTPS1, MCF2L2, MCOLN1, MINAR1, MR1, MROH9, MYLK, N4BP2L2-IT2, NADSYN1, NDST1, NGDN, NPHP1, NPR3, NPY2R, NRIP2, NUP214, OGA, ONECUT1, OR11A1, OR12D2, OR3A1,
OR3A2, OR7A10, P2RX3, PCBD1, PCDH11Y, PCDHA2, PCDHGB6, PDC, PDIA5, PEG10, PEX16, PF4V1, PGP, PHAF1, PHC3, PHLDB1, PIK3IP1, PIK3R3, PIK3R4, PKLR, PKM, PLA2R1, POTEKP, POU3F4, PPARA,
PPEF2, PPIAL4A, PRB3, PRDM10, PRF1, PRO2012, PRO2964, PSME2, PUS3, PYHIN1, RAB11FIP3, RARA, RARB, RASA4, RBM22, RBP3, RCL1, RFX3, RIMS2, RIPPLY3, RNLS, RORC, RPH3AL, RPL23AP32, RPP30,
RPS2P45, RPS3, RXFP3, S1PR1, S1PR2, SACK1E, SARAF, SBSPON, SCARB1, SCRN3, SEC22A, SELL, SKIL, SLC12A3, SLC12A4, SLC22A7, SLC2A4, SLC35C1, SLC39A8, SLC49A3, SLC6A5, SLC7A11, SLC9A5, SMAD5-AS1, SNRPC,
SORBS3, SOX1, SPTAN1, SRSF1, STAMBPL1, STEAP4, SULT2B1, SUPT7L, SYDE1, TADA3, TAS2R7, TBC1D19, TBC1D8B, TEX261, TIMM23, TINF2, TLX1, TMLHE, TMOD2, TMUB2, TNFRSF8, TNNT2, TNR, TNXB, TPM1,
TRADD, TRAPPC6A, TRGV5, TRIM3, TSR3, TTC12, TUBA8, UBR5, UFSP2, ULK4, VENTXP1, VHL, VPS13B, VPS13C, VPS53, WDR4, XYLB, ZBTB20, ZNF205-AS1, ZNF287, ZNF3, ZNF355P, ZNF492, ZNF821, ZNRF4

Down-regulated or lower (300):
ABCG4, ADRA1D, AKAP3, AKAP6, AMOT, AOC2, AP4S1, APOBEC2, ARC, ARR3, ATG10, ATG4B, AUNIP, BIRC5, BTN2A3P, C14ORF56, C21orf91, C3orf36, CA5A, CACNA1B, CACNA1F, CACNA1I, CACNA1S, CACNB1, CACNG5,
CAMSAP1, CAPN2, CCNK, CDC25A, CDC25C, CDC45, CDH7, CDH8, CDKL1, CDKL5, CHRM4, CHRNB4, CHRND, CHST10, CLDN11, CNGB1, COX10, CPLANE2, CRHR2, CRYBA2, CRYBA4, CRYBB3, CRYGA, CST8, CUL3,
DBF4B, DESI2, DGCR8, DISC1, DLGAP2, DMD, DNAJA3, DOC2B, DPF3, DPM2, DTX3, EEF1A1, ELSPBP1, EMX1, EPHA4, EXOSC2, F2RL2, FAM184A, FAM204A, FANCC, FBXO40, FCN2, FOXA2, FOXN1, FOXRED2,
FSTL4, GABRA2, GCM1, GCM2, GID4, GINS3, GMNN, GNAT1, GNPDA1, GNRH2, GPATCH1, GPATCH4, GPR32, GPR50, GRIA3, GSTCD, GTF2F2, GZMA, H1-1, H4C7, HAND2, HAUS5, HCRT, HDAC2, HEYL,
HIF3A, HIPK1, HJURP, HMG20B, HOXB5, HR44, HS6ST1, HSD17B3, HSPB6, HTR1A, IFNA10, IL12A, IL3, INPP5E, IPO9, IRS4, KCNAB3, KCNC3, KCNC4, KCNJ14, KIF1A, KIF20B, KLHDC2, KLHL22, KLHL25,
KMT2D, KRI1, KRT18, KRT76, LAMA1, LCAT, LIM2, LMX1B, LOC100506469, LOC100507619, LOC155060, LOC441601, LOC79999, LPAL2, LRIT1, LRRC41, LTK, LZTR1, MAGEA8, MAK16, MAP4K5, MBL1P, MBOAT7, MCMBP, MEG3,
MEPE, METTL5, MFSD12, MGAT5, MIF, MKRN3, MLL4, MPP3, MPPED1, MRPS12, MRPS14, MTMR1, MTNR1B, MXRA8, MYO10, MZF1, NEK1, NEMP1, NEUROD6, NGRN, NOS1, NOS2, NPAS1, NPC1L1, NPHP4,
NR2C2, NRCAM, NRF1, NSMCE4A, NTNG1, NUP133, NUP188, NUP88, NXF3, NYX, OBSL1, OCLM, OR1F1, OR2F2, OR7E19P, OTUD4, OXT, PAPOLB, PAPOLG, PAPPA2, PDZD7, PEX26, PHF24, PHKG2, PIK3C2G,
PIN1P1, PIN4, PITX3, PLAGL2, POU3F1, POU3F3, PPM1F, PPP1R37, PPY, PRKAR1B, PRLR, PRPH2, PRR3, PRR34, PRRG3, PSMD9, PTBP2, PTCH2, PTTG2, PXN, PYY, QPCTL, R3HDM1, RAB35, RAD21L1,
RECQL5, RGS6, RGSL1, RHO, RIOK2, RNF8, RPGR, RPL17, RPL22, RPL23A, RPL32, RPL34, RPL37, RPS18, RPS6, RUFY3, RXRB, SCN5A, SH3BP2, SKP2, SLC23A2, SLC6A16, SMAD6, SMAD9, SMARCB1,
SMIM2, SPATA6L, SPEN, SQSTM1, SSTR1, STK4, SULT1E1, TAAR3P, TADA2A, TAF6L, TBC1D29P, TBCD, TBX1, TBX10, TBX4, TDP2, TEX13A, TEX13B, THRA, TIMM50, TMSB10, TNFRSF4, TNNI2, TOP3B, TRAIP,
TRIM33, TRIM46, TRMT2A, TROAP, TTR, TUB, UBE2L3, UCP1, USP2, USP6, VIM, VPS26C, VPS45, VSX1, XIAP, YME1L1, ZBTB7A, ZFR, ZFR2, ZNF211, ZNF224, ZNF410, ZNF484, ZNF8, ZPR1P1
